Gene set: estradiol-1149
Species: Homo sapiens
Database: Harmonizome dataset CMAP Signatures of Differentially Expressed Genes for Small Molecules
Set type: small molecule perturbation
Association: gene-small molecule associations by differential expression of gene following small molecule perturbation
Measurement: gene expression by microarray

Increased expression (99):
ABI3BP AMT APP AREG ARIH2 ATG10 ATG3 ATP2A2 CC2D1A CCDC22 CDH10 CFAP69 CLEC4A CLIC5 CYP1B1 CYRIB DCTN1 DGCR11 DHX57 DNAJC1 EMD FCER2 FCHO1 FGF4 FHL3
FLOT1 GABARAPL1 GABRA4 GABRR2 GID4 GLIPR1 GOLGA2 GOSR1 GPX2 H1-6 HNRNPM HROB IKZF1 ING4 INO80B ITIH2 KATNB1 KLF5 KLF6 LAG3 LILRB3 LINC03124 LPAR1 LYRM9 MAGEA8
MEAK7 MED13L MMP25 MRM1 MTHFR MYBL1 NPDC1 NPRL2 NR2F2 OR1D2 OR7E156P P2RX5 PAK4 PHACTR2 PKNOX1 PLCG2 PLK3 PLK4 PLPP3 PPP4R4 PRKACA PTGDS PYCR1 RAB28 RALGAPB
RANBP3 RBM26 REEP4 REST RNF126P1 SCAND2P SLC11A1 SLC12A9 SLC44A1 SLC8B1 SSH3 STAT5B SYN2 TAS2R1 TEX261 TMT1A TPMT TRAF1 TULP3 UBQLN4 USF2 WSB2 ZKSCAN5 ZNF93

Decreased expression (99):
- EXOC2 (exocyst complex component 2)
- H2BC21 (H2B clustered histone 21)
- RRP9 (ribosomal RNA processing 9, U3 small nucleolar RNA binding protein)
- AGO4 (argonaute RISC component 4)
- IFT56 (intraflagellar transport 56)
- HRAS (HRas proto-oncogene, GTPase)
- ERO1B (endoplasmic reticulum oxidoreductase 1 beta)
- MAGEB2 (MAGE family member B2)
- ZNF675 (zinc finger protein 675)
- PLTP (phospholipid transfer protein)
- GPR27 (G protein-coupled receptor 27)
- TRIM52 (tripartite motif containing 52)
- TESK2 (testis associated actin remodelling kinase 2)
- SCRN3 (secernin 3)
- G6PD (glucose-6-phosphate dehydrogenase)
- PPIP5K1 (diphosphoinositol pentakisphosphate kinase 1)
- RSPH14 (radial spoke head 14 homolog)
- RPL39L (ribosomal protein L39 like)
- ABHD17B (abhydrolase domain containing 17B, depalmitoylase)
- SMAD5 (SMAD family member 5)
- CRTAP (cartilage associated protein)
- PPP4R3B (protein phosphatase 4 regulatory subunit 3B)
- ZNF816 (zinc finger protein 816)
- CYP2R1 (cytochrome P450 family 2 subfamily R member 1)
- ZDHHC18 (zDHHC palmitoyltransferase 18)
- HIRA (histone cell cycle regulator)
- RPL23AP7 (ribosomal protein L23a pseudogene 7)
- ARRB2 (arrestin beta 2)
- TNFRSF12A (TNF receptor superfamily member 12A)
- MARF1 (meiosis regulator and mRNA stability factor 1)
- LDAF1 (lipid droplet assembly factor 1)
- GID8 (GID complex subunit 8 homolog)
- RTL10 (retrotransposon Gag like 10)
- XPNPEP3 (X-prolyl aminopeptidase 3)
- TPCN1 (two pore segment channel 1)
- RPP38 (ribonuclease P/MRP subunit p38)
- FAM204A (family with sequence similarity 204 member A)
- CPSF7 (cleavage and polyadenylation specific factor 7)
- CSF1R (colony stimulating factor 1 receptor)
- AP1G2 (adaptor related protein complex 1 subunit gamma 2)
- MOSPD3 (motile sperm domain containing 3)
- RNF19A (ring finger protein 19A, RBR E3 ubiquitin protein ligase)
- ELP6 (elongator acetyltransferase complex subunit 6)
- RPAP1 (RNA polymerase II associated protein 1)
- TBL3 (transducin beta like 3)
- STRN4 (striatin 4)
- METTL8 (methyltransferase 8, tRNA N3-cytidine)
- BAHCC1 (BAH domain and coiled-coil containing 1)
- NAA80 (N-alpha-acetyltransferase 80, NatH catalytic subunit)
- NT5DC3 (5'-nucleotidase domain containing 3)
- ARB2A (ARB2 cotranscriptional regulator A)
- DDX54 (DEAD-box helicase 54)
- ZNF506 (zinc finger protein 506)
- MBIP (MAP3K12 binding inhibitory protein 1)
- SLC9A1 (solute carrier family 9 member A1)
- PROS1 (protein S)
- BPNT2 (3'(2'), 5'-bisphosphate nucleotidase 2)
- PRDM13 (PR/SET domain 13)
- CAPN15 (calpain 15)
- TNFSF13 (TNF superfamily member 13)
- TMEM209 (transmembrane protein 209)
- SLC19A2 (solute carrier family 19 member 2)
- ARID3B (AT-rich interaction domain 3B)
- CDKN2D (cyclin dependent kinase inhibitor 2D)
- PPP3R1 (protein phosphatase 3 regulatory subunit B, alpha)
- RIGI (RNA sensor RIG-I)
- PPDPF (pancreatic progenitor cell differentiation and proliferation factor)
- MAST3 (microtubule associated serine/threonine kinase 3)
- MRTFB (myocardin related transcription factor B)
- RTL8C (retrotransposon Gag like 8C)
- VANGL1 (VANGL planar cell polarity protein 1)
- SMAD7 (SMAD family member 7)
- BBS7 (Bardet-Biedl syndrome 7)
- HOOK2 (hook microtubule tethering protein 2)
- SEMA4D (semaphorin 4D)
- TCTA (T cell leukemia translocation altered)
- CHML (CHM like Rab escort protein)
- RNASEL (ribonuclease L)
- AKTIP (AKT interacting protein)
- HPSE (heparanase)
- ERCC2 (ERCC excision repair 2, TFIIH core complex helicase subunit)
- RPL13P5 (ribosomal protein L13 pseudogene 5)
- ULK1 (unc-51 like autophagy activating kinase 1)
- ETV4 (ETS variant transcription factor 4)
- TEDC2 (tubulin epsilon and delta complex 2)
- CCNJ (cyclin J)
- XKR8 (XK related 8)
- TRIM45 (tripartite motif containing 45)
- SLC4A2 (solute carrier family 4 member 2)
- SPR (sepiapterin reductase)
- UBE2O (ubiquitin conjugating enzyme E2 O)
- SPATA2L (spermatogenesis associated 2 like)
- HDAC5 (histone deacetylase 5)
- TNKS2 (tankyrase 2)
- TUBA3C (tubulin alpha 3c)
- SLC9A8 (solute carrier family 9 member A8)
- PILRB (paired immunoglobin like type 2 receptor beta)
- C1QTNF3 (C1q and TNF related 3)
- USP5 (ubiquitin specific peptidase 5)
